Gene set: Genes Down-Regulated In OPCs Of zQ175DN Vs WT PMID32681824
Species: Mus musculus
Database: Enrichr library HDSigDB Mouse 2021
Study: PMID:32681824
Set type: gene signatures collected for Huntington's disease research
Resource: https://www.hdinhd.org/

Genes (66):
- Abhd2 (abhydrolase domain containing 2)
- Alcam (activated leukocyte cell adhesion molecule)
- Amph (amphiphysin)
- Apoe (apolipoprotein E)
- Arglu1 (arginine and glutamate rich 1)
- Asap1 (ArfGAP with SH3 domain, ankyrin repeat and PH domain1)
- Bcan (brevican)
- Brinp3 (bone morphogenetic protein/retinoic acid inducible neural specific 3)
- Cdh20 (cadherin 20)
- Ckb (creatine kinase, brain)
- Cspg5 (chondroitin sulfate proteoglycan 5)
- Cst3 (cystatin C)
- Dennd1a (DENN domain containing 1A)
- Epha5 (Eph receptor A5)
- Erbb4 (erb-b2 receptor tyrosine kinase 4)
- Fchsd2 (FCH and double SH3 domains 2)
- Grik1 (glutamate receptor, ionotropic, kainate 1)
- Grik2 (glutamate receptor, ionotropic, kainate 2 (beta 2))
- Grin3a (glutamate receptor ionotropic, NMDA3A)
- Hip1 (huntingtin interacting protein 1)
- Kcnk10 (potassium channel, subfamily K, member 10)
- Kif5b (kinesin family member 5B)
- Lrp1 (low density lipoprotein receptor-related protein 1)
- Lrrc4c (leucine rich repeat containing 4C)
- Luzp2 (leucine zipper protein 2)
- Mdga2 (MAM domain containing glycosylphosphatidylinositol anchor 2)
- Mertk (MER proto-oncogene tyrosine kinase)
- Mgat5b (mannoside acetylglucosaminyltransferase 5, isoenzyme B)
- Mmp16 (matrix metallopeptidase 16)
- Mycbp2 (MYC binding protein 2, E3 ubiquitin protein ligase)
- Ncam2 (neural cell adhesion molecule 2)
- Neto1 (neuropilin (NRP) and tolloid (TLL)-like 1)
- Nfia (nuclear factor I/A)
- Nnat (neuronatin)
- Nrcam (neuronal cell adhesion molecule)
- Nrxn1 (neurexin I)
- Ntrk2 (neurotrophic tyrosine kinase, receptor, type 2)
- Nxph1 (neurexophilin 1)
- Pcdh11x (protocadherin 11 X-linked)
- Pcdh15 (protocadherin 15)
- Penk (preproenkephalin)
- Phip (pleckstrin homology domain interacting protein)
- Phka1 (phosphorylase kinase alpha 1)
- Pid1 (phosphotyrosine interaction domain containing 1)
- Plp1 (proteolipid protein (myelin) 1)
- Pou2f1 (POU domain, class 2, transcription factor 1)
- Prkd1 (protein kinase D1)
- Ptprm (protein tyrosine phosphatase receptor type M)
- Ptprz1 (protein tyrosine phosphatase receptor type Z, polypeptide 1)
- Ralyl (RALY RNA binding protein-like)
- Rap1gds1 (RAP1, GTP-GDP dissociation stimulator 1)
- Rere (arginine glutamic acid dipeptide (RE) repeats)
- Rev3l (REV3 like, DNA directed polymerase zeta catalytic subunit)
- Rgs7 (regulator of G protein signaling 7)
- Rgs7bp (regulator of G-protein signalling 7 binding protein)
- Sema3d (sema domain, immunoglobulin domain (Ig), short basic domain, secreted, (semaphorin) 3D)
- Sgk1 (serum/glucocorticoid regulated kinase 1)
- Stag1 (STAG1 cohesin complex component)
- Tanc1 (tetratricopeptide repeat, ankyrin repeat and coiled-coil containing 1)
- Ttr (transthyretin)
- Ubn2 (ubinuclein 2)
- Unc5c (unc-5 netrin receptor C)
- Usp24 (ubiquitin specific peptidase 24)
- Vcan (versican)
- Zeb2 (zinc finger E-box binding homeobox 2)
- Zswim5 (zinc finger SWIM-type containing 5)
